# Flumethasone

Organism: Homo sapiens
Source: Enrichr library LINCS L1000 Chem Pert Consensus Sigs
Set type: genes differentially expressed after treatment with a drug or compound
Resource: https://maayanlab.cloud/sigcom-lincs/#/Download

Up-regulated or higher (246):
ACSL1, ACTC1, ADGRF5, ADGRL2, ADM, AFF1, AGTPBP1, AHNAK2, AKAP12, ANGPTL4, ANP32E, APLP2, APPBP2, AREG, ARG2, ARHGAP29, ARHGAP32, ARHGDIB, ARL5A, ARPC5L, ATP1B3, ATP6V0E2, ATP8A1, AZU1, B3GNT2,
BAG3, BAHCC1, BBOX1, BCAS1, BEX1, BEX4, BMP4, BUB1B, CASP10, CCND2, CD200, CD93, CDA, CDH5, CEACAM6, CELF2, CFI, CHEK2, CHI3L2, CHST2, CHSY1, CLCA4, COBLL1, COLEC12, CPD,
CRABP2, CREB5, CRYBG1, CRYBG3, CTSG, CTSV, CX3CL1, CYB5A, CYP4B1, DCLK1, DDX21, DEFB1, DHRS2, DPP4, DTX4, EDNRB, EGFL6, ELANE, ELAVL4, ELOVL2, EMC2, ENOPH1, ERO1A, FAM3C, FBLN5,
FBXL7, FBXW7, FLRT3, FOLR1, FSD1, GALNT12, GALNT14, GAREM1, GLDC, GNAQ, GOLGA8A, GOLGA8H, GPX3, GSTA4, HEATR1, HERC1, HMG20B, HOPX, HSDL2, HSPA9, ICAM1, IGF2BP3, IGSF3, IMPA2, INA,
INPP5F, INSIG2, ISYNA1, ITGA4, KAZN, KCNJ15, KDM6A, KDR, KLK10, KLK5, KLK6, LARP4, LGMN, LPAR1, LPAR6, LPCAT1, MAL, MALL, MAPRE2, MAPT, MELK, MGLL, MPZL2, MRPS2, MTUS1,
MUC1, MYO6, MZB1, NAA15, NAMPT, NCK1, NCOA2, NEFH, NEFM, NETO2, NID2, NMB, NPEPL1, NRCAM, NRIP3, NT5E, NUDT11, NXN, OPN3, P3H2, PALMD, PAMR1, PBX3, PDP1, PDZK1IP1,
PEG10, PEG3, PFKFB3, PGD, PIKFYVE, PLAAT3, PLCB1, PLSCR1, PRAME, PRKAG2, PRKAR2B, PRPF4, PRRG1, PRSS8, PSMB5, PSMG1, PTBP3, PTPRE, PVALB, RAB11A, RAB27A, RARRES1, RCAN1, RHCG, RIMS3,
RNASE2, RNASE3, RNF128, RUFY3, S100A7, SACS, SC5D, SCGB1D2, SCGB2A2, SEC16A, SECISBP2L, SEMA4D, SERPINB2, SERPINB9, SFRP1, SFTPA2, SFTPB, SFTPD, SLC17A6, SLC1A1, SLC2A3, SLC34A2, SLC35A1, SLC39A6, SLC6A14,
SLPI, SMC1A, SNRK, SPTSSA, ST3GAL5, STMN2, STMN4, STS, SYNGR3, TACSTD2, TARP, TDRD12, TDRD7, TEX10, TFPI2, TGFA, THSD7A, TJP2, TKTL1, TLE4, TMCC1, TMEM131L, TMEM243, TMEM255A, TMEM45A,
TNC, TP63, TRIM37, TUBB2A, UBAP2, UBE2A, UBR4, UCHL1, UGCG, UGT8, UXS1, VCP, VLDLR, VSNL1, VTCN1, WASHC5, WWTR1, YME1L1, ZDHHC11, ZNF117, ZNF586

Down-regulated or lower (246):
COL6A1 ADH1B PRDX2 CDKN1B CST3 IL7R TGFBI DAP SCO2 IRS2 CAVIN3 CKB TPSB2 SLC44A4 STAP2 FOXA2 CLEC7A GAS1 NME7 NVL UGT2B4 RNPS1 GPR88 RIN2 MXI1
MAN2B1 SOX9 RHOC TCTN2 RGS13 STATH ID1 TMA7 PTPRD ZBTB20 EHBP1L1 MB CAPN2 ENPP1 TLK2 DNALI1 IL17RC F3 PID1 TRIB2 DNAJC12 VCAM1 KLF9 C5AR1 CEP57
NPL WEE1 SLC22A4 SNAI2 OPHN1 IFNGR2 TLE5 IL17RB S100P ADH1C PLXNB2 MT1M ACTB CADM1 HNMT SAT1 SULT1C2 U2AF1 CDC42SE1 RCN1 NFYC SIX2 LTB JTB HEXB
GADD45B RBP1 UBQLN2 IFNAR1 RBBP7 NR1H3 TOMM34 UTP14A DNASE2 CTBP1 PCSK1 PRPS2 SLC38A1 JUNB APOBEC3B GTF3A ASCL1 THAP11 IFT20 PPOX CD52 SPRY2 CLEC2B HPR CHRM3
LOXL1 CLGN YTHDF1 GC HMGCS2 SERPINF1 CTSK S100A2 PRR4 R3HDM4 RRP7A BTG1 EPYC PIP UGT2B28 COL11A1 WSB2 COG7 RAP2A TFRC CHN2 TICAM1 PRDX4 SPAG6 TPSAB1
SLC26A2 WT1 MICAL2 MNAT1 BAIAP2 SLC27A2 MARCKS IGFBP4 CAP2 CHPT1 FABP4 SIX1 CYTL1 ADAMDEC1 C7 SUPV3L1 OVOL2 NPRL3 CHIT1 C9 SNRPF MAGEA3 PLEK2 HSPA8 THBS1
COL2A1 TAGLN2 GANAB MRPL52 ACOT9 KCTD12 LGALS3 GPR20 SPINK1 SDC4 PSMD4 TOX3 XK TCIRG1 LYZ TNIP1 GATA6 IFITM1 BACE2 NUCKS1 ADIRF EPHB2 BAD KCNN4 CREB3L1
CDC25B GSTA1 MACROD1 AXL CRP XPNPEP1 MRC2 LSP1 PDGFC LPL MSMB NDUFB5 PITX1 B9D1 HMGB2 LMO4 PLEKHA5 AKR1C4 VTN LGALS4 PLA2G7 MAGI2 PIK3IP1 C2CD5 PLP2
ECHDC2 NR1D2 MMP9 PTTG1 CDC20 KLF5 LMCD1 TSPAN8 CDH11 ZDHHC6 TSPAN4 ALCAM PAPSS2 NUAK1 IQCE TMT1A GREM1 DFFB NPM1 PLOD3 IFITM3 DNAJA3 TSC22D1 LRRC15 BEX3
MAGEA6 EPS8L3 GSTO1 TEKT2 CD48 LXN VOPP1 CAVIN1 PRR7 AP1S2 CCNB1 PRKAR2A IL7 CDK14 TMEM106C TSC2 IL10RA NUPR1 ADAM28 FOXF1 DIRAS3
